Gata1 DeltaN mutation mouse GSE2433 sample 980
Mus musculus, Enrichr library Gene Perturbations from GEO

Study: GSE2433
Set type: genes differentially expressed after knockdown, knockout, mutation or overexpression of the named gene
Resource: http://www.ncbi.nlm.nih.gov/geo/

Up-regulated or higher (317):
3000002C10Rik, Birc5, Rpl27, Zfas1, Stard4, Galk1, Ppp1r15a, Ccl6, Ccnl1, Rpl35a, Fxyd5, Rpl21, Rpl37rt, Rps18, Rps27rt, Stard10, Egr1, Pttg1, Ifi44l, Nfkbia, Rpl10, Adat2, Nr4a1, Rpl38, Cx3cr1,
Smim14, Gm16409, 2410006H16Rik, Rbpj, Gm2606, Thbs1, Fos, Adgrg1, Rpl5, Nrgn, Pla2g4a, Eef1a1, Rps15, Fau, Prelid1, Rpl34, Pdk1, Paics, Bex3, Trib3, Rps18-ps6, Lgals9, H2ac23, Tomm20, Prdx5,
C1qa, Cct7, Eif4a2, Sfr1, Stfa2l1, Itgb3, Adgre1, Eif3k, Mrpl24, P4ha1, Ddx3x, Rgs10, Xist, Irag2, Cebpb, Hemgn, Smim3, Gtf2e2, Rps14, Rpl13, Ctla2a, Atf3, Herpud1, Klf2, Oaz1,
Clu, Il1b, Pygl, Eid1, Ampd2, Scd2, Apoe, Mettl9, Rps13, Tspan32, Olfm4, Ly6a, Bnip3l, Gpi1, Impdh2, Stfa3, Adcy7, Sars1, Snhg6, Fermt3, S100a6, Psat1, Psph, Selenbp1, Trim25,
Rps11, Asns, Rps27a, Rpl13a, Isca1, H2-L, Fbxl5, Dusp1, Rpl32, Idi1, Abca1, Pim1, Slc2a3, Snhg8, Ifitm3, Nkg7, Pgam1, Junb, Csrnp1, Rpl6, Lbr, Eif4ebp1, Eif3f, Pkm, Cd72,
Cd74, Ngp, Itga2b, Uqcrh, Apoc1, Nfe2, Gapdh, Cd52, Cct2, Ldha, Rps8, Mif, Dusp2, Eno1b, S100a9, Stx16, Hbb-y, Depdc1b, Rpl23a, Dusp5, Ifitm6, Ctsl, H2-K1, Prkar2b, Xpnpep1,
Rpl11, Sord, S100a11, Ndufa6, Neat1, Hacd4, Apoc2, Serp1, LOC100044627, Ptgr1, Dstn, Nfkbiz, Bmp2k, Alox5, Rpl31-ps12, Elane, Btg2, Mcl1, Rab11a, Rap1a, Mmp9, Serinc3, Rpl26, Fpr2, Slc35d3,
Tecr, Serpina3g, Rpl17, H2-Eb1, Slc16a3, Serpinb2, Gpx4, Copz1, Plek, 3930401B19Rik, Lpcat3, Crip1, Rpl18, Ltf, Fosb, Fam162a, Zfp36l1, Ypel3, Nedd4, Rpl7, Eif1, Eef2, Wfdc21, Nars1, Rps21,
C1qc, Rps10, Cd9, Ifitm2, Cd81, H3c3, Rgs18, Hba-x, Cd83, Ccrl2, Tnfaip3, Rpl17-ps10, Mthfd2, Jund, Ccl4, Ubald2, Rpl18a, Cd44, Ccng2, S100a8, Tmem40, Gm9790, Tcp11l2, H2az1, Gm10268,
Gars1, Rpl36, Ppif, Rps23, Gata1, Ctse, F2r, Gm12191, Naca, Ilk, Egln3, Picalm, Slc25a11, Mtmr9, Etfb, Ier2, Eif3e, Supt16, Ctla2b, Clint1, Alox5ap, Trf, Eef1a2, Ndufv3, Rilpl2,
Tpi1, Pdcd4, H1f0, Zfp36, Man2b1, Pgk1, Lcn2, Cish, Lat, Rpl15, Ccnb2, BC100530, Gm10335, Cks1b, Slc2a1, Marcksl1, Treml1, Polr1d, Grina, Cd47, Gm5805, Camp, Ifi202b, Hmgn2-ps1, Diaph1,
Pla2g7, Ifi27l2a, Rps7, Plin2, Mxi1, Rpl28, Gas5, Cd14, Rpl22l1, Ifi44, Glrx, Tgfbi, Myadm, Clic4, Rbpms2, Rps16-ps2, Cited2, Rap1b, Eef1b2, Rpl14, Itgb2, Mki67, Cox7a2l, Ear12, Rpl10a,
Aldoa, Rpl37a, Tbxas1, Vps28, Bnip3, Slfn4, Cmas, Cdkn2d, Tspan14, Rsu1, AU015263, Rpl36al, Rpl36a, Btg1, Rabac1, Mpl, Rpl27a

Down-regulated or lower (283):
Mrps18b, Ubc, Smdt1, Gzmb, Scin, Atp6v0b, Ctsg, Nrros, Gnl3, Coro1b, Ppan, Atp6v1c1, Macroh2a1, Lgals1, Arpc2, Arf5, Mrpl40, Rgs19, Cstb, Mapkapk2, Lmo2, Srgn, Ifi205, Hnrnpab, Nme1,
Tuba1b, Mtm1, Akr1a1, A230058F20Rik, Cd69, Cbfb, Cebpa, Pld3, Cdkn1c, Hba-a1, Cnih1, Cd34, Srm, Hmga2, Pebp1, Gabarap, Msrb1, Abracl, Erp29, Fabp4, Gng12, Anxa3, Ctsb, F630007L15Rik, Anpep,
Degs1, LOC100503721, Aven, Cst7, Med18, Sat1, Mfge8, Gm6756, Hspa8, Ptma, Srsf9, Selplg, Ctss, Washc5, Rexo2, Cndp2, Clec7a, Bzw1, Man1c1, Sh3bgrl3, Ncoa4-ps, Pgd, Polr2l, Atp6v0c, Ccl2,
Psmb10, Hdc, Fth1, Vamp8, Tyrobp, Eif5a, Flna, Spi1, Dusp6, Emb, Lipa, Gvin1, Arl6ip1, Vim, BC094435, Pa2g4, Prdx1, Cdk4, Ctsz, H2ax, Trim28, Cacybp, Hspe1, C1qbp, Gpnmb,
Cotl1, Ndufa13, Idh1, Arpc4, Cpa3, Atp5f1a, Gm6788, Txn2, Igf1, Rpgrip1, Eif4g1, Irf8, Igfbp4, Tfrc, Uqcrb, Hmgn1, Atic, Bag1, Tor1aip1, Mpeg1, Fnip2, Arhgdia, Actg1, Gnai2, Slc25a5,
Fasn, Prtn3, Psap, Mtch1, GM3601, Lamtor4, Prg2, Actb, BC035044, Abca4, Ywhab, Mapkapk3, H2bc4, Lgals3, Cyba, Gm12481, Ybx1, Hbb-b1, Glud1, Rnaseh2b, Oxct1, Hacd1, Nt5dc2, Hnrnpa2b1, Cmtm7, Rps27l,
Slc25a45, Pcna, Gns, Cd180, Ppib, Atp5f1b, Ppbp, Tomm5, Ppia, Bri3, Rsad2, GM20253, Csf2rb2, Anapc13, Ftl1, Ms4a6c, Pnp, Rnh1, Fen1, Efhd2, Lcp1, Rplp1, Dcaf13, Atp6v0d1, Il1rl1,
Rpia, Nme2, Pnp2, Rps3a1, Arhgdib, LOC100504949, Sumo2, Cd48, Eif4a1, Litaf, Sgk1, Rnf128, Set, Lpar6, Gsto1, Nceh1, Ankrd13a, Timm23, Hspd1, Lamtor1, Gclc, Lpl, Cfl1, Cxcr4, Eif3b,
Wfdc17, Ccdc92, Lamp1, Stmn1, Ms4a3, Atp6ap2, Lsm4, Cd5l, Myo1g, Tomm6, Emp3, Cd36, Rnpep, Ap3s1, Tma7, B2m, Soat1, Gm4076, Atp1b3, Erdr1x, Gm13430, Rps29, Hnrnpu, Tmsb10, Vps26a,
Alyref2, Pabpc1, Tmem14c, Chchd4, Ifitm1, Pno1, H3f3b, Cic, Gpr160, Coxfa4, Ctsd, Fcer1g, Sf3b6, Clec5a, Hexb, Ran, Anxa5, Srrt, Clptm1l, Calr, Rrs1, Polr2a, Stx5a, Cnn2, Ybx3,
Arl8b, Myo1f, Penk, Atp6v1a, Tnf, Fes, Lilrb4a, Gpx1, Atp6v0e, Gnb2, Mpo, Hint1, Asah1, Tfec, Maz, Mogs, Hmgb1, Ranbp1, Gusb, Utp20, Tusc1, Ddx39a, Ear2, Rps6ka1, Plac8,
Dek, Rragc, Fabp5, Sdhb, Csf2rb, Atp5mc3, Egln2
